Organism: Homo sapiens
Source: Enrichr library LINCS L1000 Chem Pert
Set type: genes differentially expressed after treatment with a drug or compound
Resource: https://clue.io/

Up-regulated or higher (107):
- AKAP8L (A-kinase anchoring protein 8 like)
- SMC1A (structural maintenance of chromosomes 1A)
- DMD (dystrophin)
- FAM234B (family with sequence similarity 234 member B)
- RAB11FIP2 (RAB11 family interacting protein 2)
- B4GALT4 (beta-1,4-galactosyltransferase 4)
- TRIM13 (tripartite motif containing 13)
- AASS (aminoadipate-semialdehyde synthase)
- PIGH (phosphatidylinositol glycan anchor biosynthesis class H)
- FN1 (fibronectin 1)
- CCDC40 (coiled-coil domain 40 molecular ruler complex subunit)
- CALCRL (calcitonin receptor like receptor)
- IL16 (interleukin 16)
- NTRK2 (neurotrophic receptor tyrosine kinase 2)
- POLG2 (DNA polymerase gamma 2, accessory subunit)
- ATP6V1F (ATPase H+ transporting V1 subunit F)
- ZNHIT6 (zinc finger HIT-type containing 6)
- PTK2B (protein tyrosine kinase 2 beta)
- ZNF79 (zinc finger protein 79)
- SOX11 (SRY-box transcription factor 11)
- GUF1 (GTP binding elongation factor GUF1)
- AURKA (aurora kinase A)
- DUSP26 (dual specificity phosphatase 26)
- AOX1 (aldehyde oxidase 1)
- MELK (maternal embryonic leucine zipper kinase)
- LOX (lysyl oxidase)
- MIF (macrophage migration inhibitory factor)
- TNK2 (tyrosine kinase non receptor 2)
- PRCP (prolylcarboxypeptidase)
- PTPN21 (protein tyrosine phosphatase non-receptor type 21)
- CCND2 (cyclin D2)
- FOXC2 (forkhead box C2)
- CALM1 (calmodulin 1)
- DICER1 (dicer 1, ribonuclease III)
- APEH (acylaminoacyl-peptide hydrolase)
- GJB3 (gap junction protein beta 3)
- CEP104 (centrosomal protein 104)
- HSP90B1 (heat shock protein 90 beta family member 1)
- FKBP1A (FKBP prolyl isomerase 1A)
- KIF18B (kinesin family member 18B)
- ZNHIT3 (zinc finger HIT-type containing 3)
- HDGFL3 (HDGF like 3)
- ERG (ETS transcription factor ERG)
- ZXDC (ZXD family zinc finger C)
- APBB2 (amyloid beta precursor protein binding family B member 2)
- GULP1 (GULP PTB domain containing engulfment adaptor 1)
- NPEPL1 (aminopeptidase like 1)
- BNC2 (basonuclin zinc finger protein 2)
- CAP2 (cyclase associated actin cytoskeleton regulatory protein 2)
- EI24 (EI24 autophagy associated transmembrane protein)
- CLIP1 (CAP-Gly domain containing linker protein 1)
- ABCD3 (ATP binding cassette subfamily D member 3)
- COLGALT2 (collagen beta(1-O)galactosyltransferase 2)
- PLEKHH3 (pleckstrin homology, MyTH4 and FERM domain containing H3)
- SMYD3 (SET and MYND domain containing 3)
- ITGB3 (integrin subunit beta 3)
- ASIC2 (acid sensing ion channel subunit 2)
- ATP5MJ (ATP synthase membrane subunit j)
- EHMT1 (euchromatic histone lysine methyltransferase 1)
- ZNHIT2 (zinc finger HIT-type containing 2)
- AP1S1 (adaptor related protein complex 1 subunit sigma 1)
- JPT2 (Jupiter microtubule associated homolog 2)
- ZNF586 (zinc finger protein 586)
- NR0B1 (nuclear receptor subfamily 0 group B member 1)
- GPC1 (glypican 1)
- GLUD2 (glutamate dehydrogenase 2)
- PTPRF (protein tyrosine phosphatase receptor type F)
- BSPRY (B-box and SPRY domain containing)
- CEP85 (centrosomal protein 85)
- DOCK9 (dedicator of cytokinesis 9)
- REEP4 (receptor accessory protein 4)
- ZNF787 (zinc finger protein 787)
- AK2 (adenylate kinase 2)
- FXYD5 (FXYD domain containing ion transport regulator 5)
- CORO1A (coronin 1A)
- CDHR1 (cadherin related family member 1)
- CRYGB (crystallin gamma B)
- CBLL1 (Cbl proto-oncogene like 1)
- ZSCAN12 (zinc finger and SCAN domain containing 12)
- CALU (calumenin)
- UBE2C (ubiquitin conjugating enzyme E2 C)
- GTF2E2 (general transcription factor IIE subunit 2)
- TMEM258 (transmembrane protein 258)
- CRYGC (crystallin gamma C)
- IL27RA (interleukin 27 receptor subunit alpha)
- CD44 (CD44 molecule (IN blood group))
- PPWD1 (peptidylprolyl isomerase domain and WD repeat containing 1)
- KRT4 (keratin 4)
- ZNF783 (zinc finger protein 783)
- PHGDH (phosphoglycerate dehydrogenase)
- NR0B2 (nuclear receptor subfamily 0 group B member 2)
- RAD50 (RAD50 double strand break repair protein)
- ITM2B (integral membrane protein 2B)
- PROM1 (prominin 1)
- ANKMY1 (ankyrin repeat and MYND domain containing 1)
- LSM14A (LSM14A mRNA processing body assembly factor)
- NEU2 (neuraminidase 2)
- IFNA2 (interferon alpha 2)
- ADAMTS7 (ADAM metallopeptidase with thrombospondin type 1 motif 7)
- CCDC59 (coiled-coil domain containing 59)
- C11orf71 (chromosome 11 open reading frame 71)
- CYP4F11 (cytochrome P450 family 4 subfamily F member 11)
- EIF5B (eukaryotic translation initiation factor 5B)
- ANAPC5 (anaphase promoting complex subunit 5)
- CTRB2 (chymotrypsinogen B2)
- C1orf35 (chromosome 1 open reading frame 35)
- OGG1 (8-oxoguanine DNA glycosylase)

Down-regulated or lower (37):
- ABCC6 (ATP binding cassette subfamily C member 6)
- ACOT7 (acyl-CoA thioesterase 7)
- ADGRB1 (adhesion G protein-coupled receptor B1)
- AKIRIN2-AS1
- AKR1A1 (aldo-keto reductase family 1 member A1)
- ANKRD12 (ankyrin repeat domain 12)
- ANXA2P1 (annexin A2 pseudogene 1)
- ATF4 (activating transcription factor 4)
- ATF7IP (activating transcription factor 7 interacting protein)
- BAHD1 (bromo adjacent homology domain containing 1)
- BAZ2A (bromodomain adjacent to zinc finger domain 2A)
- CACNB1 (calcium voltage-gated channel auxiliary subunit beta 1)
- CACYBP (calcyclin binding protein)
- CHD5 (chromodomain helicase DNA binding protein 5)
- COG4 (component of oligomeric golgi complex 4)
- DEFB1 (defensin beta 1)
- DNAH17 (dynein axonemal heavy chain 17)
- DNAH9 (dynein axonemal heavy chain 9)
- DNAJC4 (DnaJ heat shock protein family (Hsp40) member C4)
- DOCK6 (dedicator of cytokinesis 6)
- ETV6 (ETS variant transcription factor 6)
- GABBR2 (gamma-aminobutyric acid type B receptor subunit 2)
- GNAT1 (G protein subunit alpha transducin 1)
- HNRNPL (heterogeneous nuclear ribonucleoprotein L)
- HUNK (hormonally up-regulated Neu-associated kinase)
- IKBKB (inhibitor of nuclear factor kappa B kinase subunit beta)
- IKBKE (inhibitor of nuclear factor kappa B kinase subunit epsilon)
- OPRM1 (opioid receptor mu 1)
- PIK3C3 (phosphatidylinositol 3-kinase catalytic subunit type 3)
- PLSCR2 (phospholipid scramblase 2)
- SESN1 (sestrin 1)
- SLC26A1 (solute carrier family 26 member 1)
- SMNDC1 (survival motor neuron domain containing 1)
- TMT1A (thiol methyltransferase 1A)
- TNFRSF11B (TNF receptor superfamily member 11b)
- TSR3 (TSR3 ribosome maturation factor)
- XK (X-linked Kx blood group antigen, Kell and VPS13A binding protein)

Gene set: CPC006 WSUDLCL2 6H-px12-30.0
